Alternative Polyadenylation Mediates Genetic GSE138197 1
Homo sapiens, Enrichr library RNAseq Automatic GEO Signatures Human

Study: GSE138197
Set type: genes differentially expressed between conditions of a GEO RNA-seq study

Up-regulated or higher (250):
NOCT C1QTNF6 PIGB GALNT16 RNF207 TBC1D8B HCAR1 ARRB1 PLOD3 RP11-44F14.1 WDPCP GYG2P1 ANKS3 ANKLE2 NEGR1 RP5-1000K24.2 SCIN TMEM266 FITM2 SPPL2A RP5-859M6.1 ZNF431 EMC1 ZC3H8 ZNF135
RP11-568K15.1 MAS1 ANKH TYRO3 NR2C2 FBXO48 CCDC141 NAIP MARCKSL1P2 SLC26A8 EXTL3 TRMT9B CFAP92 PIGG ZNF280D NUCB2 FLJ42102 SAG STON1 DNAI4 GSTT4 HOPX FOXL2NB TSEN2 SECISBP2
ZNF321P MMS22L CYB561A3 KCP KIF6 C5AR1 IGHVII-20-3 BICRA FAM3A CCDC180 DTD2 ZNF600 FAM110C CLUHP3 SANBR AP4S1 SYNJ2BP RNF223 KIR3DX1 EEF1AKMT3 SLC35A3 SLC16A7 MIPOL1 GTF2IRD2B PDE3B
SIAE ANXA3 RAB26 ENAH CRYBB2P1 INTS10 TMEM105 LRIG2 KLRD1 C5AR2 CAPS ABCC3 PCNX4 CGNL1 TMEM213 TRPM8 SLC37A3 PRKD1 VAV3 WDR90 TMEM45A RP11-124L9.2 DCDC1 TM2D1 DOCK7
SEC22A TCAF2 MSH5 MPHOSPH9 TTC7B COLEC12 AKAP5 CHRNA7 KCNG4 SAR1B ODF2L ZNF8 ATR LRPAP1 ZIM3 VPS8 SLC13A5 ACSM2A CLN5 NOPCHAP1 GTF2IP20 SLC35B1 SPG7 PEX13 PLEKHH2
ZNF626 KPNA5 MOBP TCTN1 MTCO1P25 UBE3D LPP RPAP2 DGCR8 GNPTG GTF2IP7 POLN ALG9 EFHC1 CACNA1A AP003068.18 GK5 LBHD1 SBF2 IGSF6 ARSG NF1 TMEM161B STPG1 PILRB
ANGPT2 YIPF6 IFT81 RPS6KA5 PIGH HAP1 STMND1 AP3B2 PCDHA10 EBLN2 RP11-515E23.1 SUZ12P1 POMGNT1 MOSPD2 BMPR1A DNAJC28 ZNF793 HINFP RP1-303A1.1 TMEM236 SYNE1 SPMIP5 NDRG2 CDK10 CTSW
MRPS17P1 CA6 ZNF519 PINLYP SLC16A4 RAD52 MEIOC TSSC2 STXBP4 WNK3 RD3 SLC9A4 MGAT4C KNTC1 RREB1 DNASE1 ATP10B KCNE4 DNAJC10 ZNF844 MYORG RSKR WDR27 DACT3 SLC25A16
CEP89 SGSM1 FAM221A PLEKHA5 GLB1L3 GALR1 NRP1 SLC30A4 PDE4DIP FAM227A ABCA9 TMEM145 OPHN1 SCN3B OPRD1 CHST12 PTPN7 AC083899.1 CHST6 INSYN1 ACACB LCLAT1 N4BP2L2 ZNF774 RUFY2
CYP3A5 C6orf141 ZNF529 ZBTB35 RP11-313J2.1 MAB21L3 SEC14L6 MTND4P30 SCAND2P RP11-286N22.8 ADAMTS4 GFI1B P3H1 C4BPB SLC33A1 HECTD4 PCDHA4 ZNF665 TMEM106B HFE CSRP2 ZNF274 NMUR1 KCTD19 PRODH

Down-regulated or lower (250):
ACP1 AK2 ALDOC ANP32B ANP32E AP1S1 ATOX1 ATP5F1E ATP5IF1 ATP5MC2 ATP5ME ATP5MF ATP5MG ATP5PD ATP5PF ATP6V1F AURKAIP1 BTF3 CAPNS1 CBX1 CCDC12 CCDC25 CCDC59 CCNI CCT3
CCT6A CETN2 CFL1 CHCHD1 CHMP4B CHTF8 CLPP CLTA COA3 COMMD1 COPRS COPS9 COPZ1 COX14 COX6B1 COX7C CSNK2A1 CSNK2B CWC15 DNAJC8 EAPP ECI1 EEF2 EFHD2 EID1
EIF1 EIF2S2 EIF3E EIF3I EIF3L ELOB EMG1 FAM32A FBL FTH1 FUNDC1 G3BP2 GADD45GIP1 GLRX5 GNB1 GPX1 GPX4 GRB2 GRPEL1 GTF3A GUK1 H3-3A H3-3B HDGF HMGN2
HNRNPC IDH2 IGBP1 IMP3 KCMF1 LAMTOR2 LDHB LSM3 MBD2 MCTS1 MDH2 MIF MLF2 MRPL12 MRPL37 MRPL51 MRPL53 MRPS16 MRPS24 MRPS33 MTPN MYL6 NACA NDUFA11 NDUFA2
NDUFA6 NDUFB10 NDUFS5 NEDD8 NHP2 NSA2 NUCKS1 NUCLEOLIN NUP62 OAZ1 PAIP2 PARK7 PCBP2 PCNP PDAP1 PFDN4 POLDIP2 POLR2J POMP PPA1 PPP1R7 PRDX1 PRDX5 PRELID3B PRR13
PSMA4 PSMA7 PSMB5 PSMB6 PSMC1 PSMD7 PSME1 PSMF1 PTGES3 PTMA PTRHD1 RAB6A RAB7A RAC1 RACK1 RAD23B RALBP1 RBCK1 RBM42 RGS10 RITA1 RNF187 RPL12 RPL13 RPL13A
RPL14 RPL15 RPL17 RPL19 RPL21 RPL23 RPL24 RPL26 RPL27A RPL28 RPL29 RPL3 RPL31 RPL32 RPL36A RPL37 RPL38 RPL4 RPL6 RPL7 RPL8 RPL9 RPLP2 RPS10 RPS12
RPS13 RPS14 RPS15 RPS2 RPS20 RPS24 RPS27 RPS4X RPS5 RPS6 RPS8 RPS9 RPSA RTF1 RTF2 SAP18 SERBP1 SERF2 SERP1 SET SF3B5 SH3BGRL SH3BGRL3 SH3KBP1 SLC25A6
SMS SNU13 SNX3 SOD1 SRP14 SSB SSBP1 ST13 SUMO2 SUMO3 SUPT4H1 SVIP SYF2 SZRD1 TAGLN2 TBCA TCEAL8 TERF2IP THOC7 TOMM5 TOMM7 TPI1 TPM3 TPT1 TSR2
TTC1 TXNL4A UBA52 UBALD2 UBE2S UBE2V1 UQCR10 UQCRB UQCRFS1 UQCRH UQCRQ UXT VAMP7 VCF1 VDAC1 VDAC2 WDR82 YBX1 YWHAE YWHAG YWHAH YWHAQ YWHAZ ZCCHC17 ZFAT
